Gene list: CPC013 A375 6H-s1085-10.0
Species: Homo sapiens
Database: Enrichr library LINCS L1000 Chem Pert
Set type: genes differentially expressed after treatment with a drug or compound
Resource: https://clue.io/

Up-regulated or higher (85):
- ITSN1 (intersectin 1)
- CFH (complement factor H)
- NABP1 (nucleic acid binding protein 1)
- C2CD2L (C2CD2 like)
- MXI1 (MAX interactor 1, dimerization protein)
- IL16 (interleukin 16)
- FZD9 (frizzled class receptor 9)
- PIP4K2B (phosphatidylinositol-5-phosphate 4-kinase type 2 beta)
- PRCP (prolylcarboxypeptidase)
- CD8B (CD8 subunit beta)
- CHMP4A (charged multivesicular body protein 4A)
- ESR1 (estrogen receptor 1)
- AHCY (adenosylhomocysteinase)
- FUT1 (fucosyltransferase 1 (H blood group))
- GADD45A (growth arrest and DNA damage inducible alpha)
- NR0B2 (nuclear receptor subfamily 0 group B member 2)
- CRH (corticotropin releasing hormone)
- ABHD5 (abhydrolase domain containing 5, lysophosphatidic acid acyltransferase)
- NUDCD3 (NudC domain containing 3)
- AGPAT1 (1-acylglycerol-3-phosphate O-acyltransferase 1)
- ENPP1 (ectonucleotide pyrophosphatase/phosphodiesterase 1)
- BLTP2 (bridge-like lipid transfer protein family member 2)
- VCAM1 (vascular cell adhesion molecule 1)
- PNLIPRP2 (pancreatic lipase related protein 2 (gene/pseudogene))
- NR0B1 (nuclear receptor subfamily 0 group B member 1)
- EPS8 (EGFR pathway substrate 8, signaling adaptor)
- C1QB (complement C1q B chain)
- EPS8L1 (EPS8 signaling adaptor L1)
- NR2F6 (nuclear receptor subfamily 2 group F member 6)
- AKR1C3 (aldo-keto reductase family 1 member C3)
- CHRDL1 (chordin like 1)
- HLA-DRA (major histocompatibility complex, class II, DR alpha)
- EMG1 (EMG1 N1-specific pseudouridine methyltransferase)
- APMAP (adipocyte plasma membrane associated protein)
- CCND2 (cyclin D2)
- CCKBR (cholecystokinin B receptor)
- C11orf71 (chromosome 11 open reading frame 71)
- MAP3K4 (mitogen-activated protein kinase kinase kinase 4)
- CCR9 (C-C motif chemokine receptor 9)
- ALAS1 (5'-aminolevulinate synthase 1)
- POGLUT2 (protein O-glucosyltransferase 2)
- BHMT2 (betaine--homocysteine S-methyltransferase 2)
- FBXL12 (F-box and leucine rich repeat protein 12)
- ITGB3 (integrin subunit beta 3)
- CALCRL (calcitonin receptor like receptor)
- NPBWR2 (neuropeptides B and W receptor 2)
- LAMA3 (laminin subunit alpha 3)
- PMPCA (peptidase, mitochondrial processing subunit alpha)
- ZNF586 (zinc finger protein 586)
- ST3GAL6 (ST3 beta-galactoside alpha-2,3-sialyltransferase 6)
- C1QA (complement C1q A chain)
- NPY (neuropeptide Y)
- NFIB (nuclear factor I B)
- TMEM230 (transmembrane protein 230)
- AURKA (aurora kinase A)
- CREG1 (cellular repressor of E1A stimulated genes 1)
- MAPK9 (mitogen-activated protein kinase 9)
- MPIG6B (megakaryocyte and platelet inhibitory receptor G6b)
- GOLGA1 (golgin A1)
- FBXO9 (F-box protein 9)
- GHR (growth hormone receptor)
- WSB1 (WD repeat and SOCS box containing 1)
- AOX1 (aldehyde oxidase 1)
- COPZ2 (coat protein complex I subunit zeta 2)
- PAGR1 (PAXIP1 associated glutamate rich protein 1)
- MELK (maternal embryonic leucine zipper kinase)
- STK10 (serine/threonine kinase 10)
- LHX1 (LIM homeobox 1)
- WASHC3 (WASH complex subunit 3)
- C6orf62 (chromosome 6 open reading frame 62)
- KAZN (kazrin, periplakin interacting protein)
- MTF2 (metal response element binding transcription factor 2)
- RETREG2 (reticulophagy regulator family member 2)
- RARB (retinoic acid receptor beta)
- ADCK2 (aarF domain containing kinase 2)
- STUM (stum, mechanosensory transduction mediator homolog)
- PMP22 (peripheral myelin protein 22)
- WWC2 (WW and C2 domain containing 2)
- DST (dystonin)
- CCNA1 (cyclin A1)
- CENPN (centromere protein N)
- AOC3 (amine oxidase copper containing 3)
- AKAP13 (A-kinase anchoring protein 13)
- NPAS1 (neuronal PAS domain protein 1)
- CDC14B (cell division cycle 14B)

Down-regulated or lower (42):
ACTR2 ADAMTS9 AGK AKR1C1 ALX3 ANK2 ATP6V0C BCR BHLHE40 BPHL CBS CCHCR1 CDK5RAP3 CLTB CYP2A7P1 DDX3X ELAVL1 FAT1 FGA FOXM1 GABRR2 H3C8 HLA-DMA HRH3 IFNA14
IGF2R JPT2 LMO4 MAPKAPK2 METRN NUS1P3 PCLAF PCM1 PKLR PTPN1 RECK RFX5 RUVBL1 SH3BP5 SIKE1 TMCO1 TSPAN4
